# Coexpressed Gene Module M15 From Mouse Brain PMID20616000

Organism: Homo sapiens
Source: Enrichr library HDSigDB Human 2021
Set type: gene signatures collected for Huntington's disease research
Resource: https://www.hdinhd.org/

Genes (877):
ART5, CYP2S1, STRBP, TSR1, PITX1, HPR, DOLPP1, VRK1, HOXB1, BCKDHB, CSNK2B, BATF3, LSP1, KRT84, SLU7, CSF3, VAMP3, PODXL, TRPM1, MAGEB6, EMC8, ATAD3B, CCNF, RAB25, DAZAP1,
MSMO1, HCN3, ITGB2, WT1, GHRHR, MGAT1, ELF3, EIF5B, ALK, LEF1, P2RX1, CCRL2, ENTPD7, PEPD, GPR27, KRT81, P4HA2, ABCB1, PEX7, CD14, CYP21A1P, DNTTIP2, MIA2, ZNF276, FRZB,
SERPINA1, NME6, SLC39A9, TEX2, GYPA, LHPP, CDKL2, DBT, PLP2, IFT70A, RTF2, CYP21A2, HOXB6, IFNA10, SENP6, SEH1L, ZFP90, MAP4K2, DIPK2A, CEACAM21, RHOC, CPSF3, FUT8, DDA1, TIMP1,
GSTM1, CHKB, PNMT, S1PR3, SLC34A1, PERP, MAN1B1, UTP20, ALPG, SLC4A1, ACTG2, HPCAL4, HMGCS2, SOX4, ESRRB, FLT3, ITGA3, MC1R, SPIB, GAMT, JMJD8, SLC44A4, MAPK12, CAVIN2, RPA1,
KRT10, GJA5, SCNM1, PTP4A2, CYP2E1, NSG1, CSRP1, IFNA2, CALML5, CILP2, PHYH, ZNF281, NOLC1, AP4S1, MIDN, STAT3, PTPRCAP, DRD2, ELF4, HSPA14, NDUFC2, EZH1, IFNA1, ARPC5L, RELB,
TACSTD2, COMMD1, FAM3A, CDKN2C, ZAN, NOMO1, KLC4, GLYR1, EIF4H, TIMM17B, HACL2, DPYSL2, GRPEL1, RALB, RBM38, IFNA21, ACSM2B, EIF3F, TCF3, SAMD4B, DDR2, DCUN1D5, CREB3L1, PLA2G7, CDH1,
GH1, SACK1H, MRPL3, HSPG2, FSHR, MC3R, ADI1, RHPN2P1, IGDCC3, MOCS2, RBKS, FZD3, NKX1-2, RGS3, LMO2, SSTR4, KRT6B, DPM2, RHPN2, KLF2, NOMO3, SUCLG1, DYRK1B, FOXH1, PFDN5,
CDC20, TM9SF1, SCT, JCHAIN, NDE1, DUSP2, PPAT, LCN2, SERPINA10, IL9, ADAM3A, SMPDL3A, DAPK2, TSFM, HRC, USP3, TAGLN2, GPN2, GPRASP1, PLA2G2C, B4GALT1, IHH, TGFB1I1, TCAP, ATG2A,
TRAF5, S100A3, PPP1R18, SMIM14, ANKRD13C, SNTA1, TLE1, NCBP2L, COP1, KRT5, CHPT1, AKR1B15, PML, TMEM9B, MEF2B, ACVRL1, CNIH1, TIMM17A, NOP56, DHRSX, RBM10, IL27RA, FBLN1, GNL1, CLCN7,
HPD, TMED8, SIN3A, DHX32, TM7SF2, DEGS2, DDX1, UPP1, THUMPD1, GNRH1, PRAF2, PARP8, BDKRB1, TRAF2, GATA2, WDR20, COX18, OR2H1, IFIT2, DBNL, RELA, CELA2B, CGA, CDH3, IMMT,
CTNND1, GPX2, CTAGE1, ENTPD2, ACTR10, MAGEB1, RMDN3, CNOT3, SPRR1B, G6PC1, TMT1A, PSMG2, RBMX, COL1A1, TRMT2A, SDCBP, HGS, IGF1, IKZF4, UMPS, APOA2, RDH5, EIF2S1, LLGL1, DHPS,
H2BC13, PRRC2A, TPSAB1, HTR4, ACAN, POLR1B, TIMM9, INS, MRPS22, GSTT2B, HSPB2, SARS2, CXXC1, BPGM, GPR12, UBL4A, CYB5B, HTR2C, SNHG5, AOPEP, CFAP20, ACADL, EIF3M, DNAH8, HLA-DQA1,
TIMELESS, LAMTOR3, AKR1B1, NDUFC2-KCTD14, HPS1, DDX24, CPS1, SNAI2, KRT33A, ARHGDIB, LARP7, CTAGE15, CRYZL2P, EIF2A, TRAF4, CBFB, IFNA5, RPIA, KHDC1L, CGB1, RAB28, IK, HNF1A, GPAT4, AIMP1,
INMT, P2RX7, EMP3, CSHL1, CTAGE8, SHMT2, GSTM5, TBL3, EDEM2, CTDP1, GATA4, SMIM20, CTSZ, ATAD3A, ME1, SDHA, CCR6, NR5A1, ETFDH, PLAC1, MC5R, RAC2, TRBV10-1, PCNA, RRP9,
SUMF1, RUNX2, ELN, TIGD5, PSAT1, EDN1, COL5A1, SLC10A6, COL9A1, UBE2A, RCBTB1, SMAD2, MTCP1, SUB1, PTCD3, SNORC, ESR1, IFNA4, ARL4C, SVIL, GHRH, RABEPK, MKNK2, ADORA2A, DUSP16,
IFNA14, CGB5, FAM89B, TFCP2L1, ARID2, GLTP, F7, INPP1, IFNA8, HRH2, MAIP1, COL4A2, POLE4, TFR2, LORICRIN, DNPEP, TRIM3, GALR3, TMEM168, LGALS2, COL6A3, CXCR3, PFKP, DECR1, GPSM3,
NTAN1, ITK, SRC, VDAC1, PCSK5, TPM3, CTAGE6, TLK2, LHB, PLA2G10, LDAH, ARL10, IGF2BP2, TRAPPC4, GALM, TRBV10-3, TRGV11, DYNC1I1, SNX9, GCGR, SLC6A2, FZD6, PABPC4, NCBP2, BMP7,
MYBPH, SPRY4, PPP4R2, SNX13, KIN, API5, RRN3, PNO1, ICMT, CHMP2B, LONP2, CGB7, IGSF10, CLCNKB, MXD3, PRELID3B, SLC6A4, PDK3, COL1A2, RHCE, HTRA2, DNM2, ARHGEF3, RENBP, UCHL5,
ZDHHC3, PTPN2, MTF2, NRDC, ZRSR2P1, GLOD4, GNB5, ZC3H3, EYA1, NOMO2, STK40, RXRA, CIPC, PSMG3, HOXC8, MIIP, CDC25A, MAP3K7, INPP5D, SNX1, CTAGE4, FIGNL1, SLC25A14, COMMD9, THYN1,
CLDND1, H1-6, GDF9, ALPP, EFNA3, LTK, UNC13B, HS3ST1, POLM, NFATC2, CGB3, CYP4B1, GEMIN5, DPEP3, TERT, ATP13A2, ETFA, TMEM250, HTR5A, PCID2, TSR3, ARAF, FBXO8, ADPRM, DTD2,
ITGA7, GPX1, TFRC, PSMB7, KRT4, SRP54, TUBA8, ATF3, UBE2L3, COCH, DCAF13, EBF3, HPF1, COX8C, CYP2B6, FOXO4, CCNB2, TPP2, H3C14, IDO1, SHKBP1, TMEM191C, RRS1, YIPF3, RRM2,
COL11A2, TPD52L1, GTF3A, RAB3A, ESYT1, HTR1B, MRPS26, EBF1, B3GALNT1, C1GALT1C1, PHF7, MAGEB6B, AMACR, SRP19, CCDC86, GYPB, RRM1, ZNF746, CSH2, VPS16, EFHD2, GCSH, ALDH3A1, FDXR, BCAP29,
MAGEB4, PNPLA2, ZBTB12, NAA80, IFNA7, UBXN11, HMOX1, KRT2, PDCD6, BMP4, MLX, UBA7, DHX15, GCDH, PABPC1, MAP3K6, PIGT, CIB1, LTBP3, INHBC, ACR, PA2G4, OR13J1, CYP2C18, TAB2,
TSPAN9, ANAPC4, COPG1, TNFAIP2, BEX4, KRT86, COQ9, MED27, LRWD1, STAT5A, SFXN2, DNAJB13, UNG, SLC2A8, AGRP, TMEM68, BMPR1A, DNAAF10, DMPK, LLPH, LAT, RIT2, EGF, ADSL, APLN,
CGB2, CYBC1, HP, COL26A1, ATOH1, HCRT, DHH, HTT, BAG2, CDR2, CGB8, CMC4, FRMD8P1, PTS, ERGIC2, NUDCD3, GNS, TMEM191B, TMED1, TIMP3, SLC23A3, HIVEP3, H3C13, GH2, ATP6V1G1,
CHD1L, CCKBR, CELA2A, HOXA4, MDH1, MYOG, ALPI, CANX, LAP3, NUCLEOLIN, LGMN, PDS5A, SH3GL3, KRT6C, IGKV4-1, CYP2C19, CCNA2, ETV4, SDHAF2, IDH3B, HOXB8, MYBPC3, FGF4, ELAC2, ARL6,
SURF4, ATP4A, ZBTB48, FOXL1, UBE2L5, ARL3, AGAP2, MRPL48, CENPA, ALG3, ELP2, SAMD10, H3C15, FOXM1, CAB39, CDO1, XRCC5, SIT1, COPS5, TUB, LRIG1, CRB3, SDC1, LUC7L, ATAD3C,
LRRC23, HCK, KCNN4, OC90, GTPBP1, RPRD1B, STK24, VPS41, LAMC2, IDH3G, TSPO, CD4, SOX3, NPEPL1, KMT5C, MRPS10, STOM, MECP2, NAA15, FAM50A, SLC8A1, GAL, HSPBP1, ACADS, HMOX2,
IFNA17, NR1I3, MIF4GD, ERLIN1, JAK3, MOCS1, CTAGE9, SOAT2, USP25, RHD, MYOD1, RASL11B, C1R, CMTM7, ABLIM1, EXOSC8, CHRNB2, KRT1, PPL, LTA, CYP2C9, NPPA, MAGEB2, PON2, PNKD,
SOX13, NOS3, H2AZ1, RSPH1, MUC13, TNFRSF11A, ATP6V0E2, IFNA16, SRCAP, HSD17B4, GSTT2, PRKG2, TSPAN31, LHX1, TMEM38B, GOT2, HPRT1, CD59, INPP4A, PLXNA3, ZCRB1, KRT6A, PLEKHH1, GKAP1, IFNA6,
S100A14, TRBV10-2, B3GALNT2, TEAD4, ADAM5, POLD2, SLC9A1, SEPTIN9, RIOK1, PHLDA1, NUDT9, SSPOP, ZRSR2, CASQ1, GPR50, RNF26, SH3BGRL3, HSF4, RRN3P2, NDUFA10, SMC3, PIK3C3, PABPC3, POU2F3, IFT70B,
FOXK1, ANXA1, RBMS1, RAI1, EPHX1, PDE6G, CTNNBIP1, TEAD3, KRT32, TPSB2, SAAL1, IFT88, BAD, HIBADH, KCND1, AKR1B10, C2CD2, PIM1, PVT1, PMPCB, LTBP2, SHBG, RAP2A, PLCG1, TRPC4AP,
HIF3A, MFN1, GREM2, SLC25A1, ATF6B, H6PD, PPY, EXOSC5, SNRPB, SLC6A3, HTR7, PPP6R3, SLC6A13, POLR2E, FPGS, CSH1, RPS6KC1, AKTIP, KRT83, CDCA3, RNF181, CTF1, TINAGL1, RNF13, DAZAP2,
PTGDR2, NONO, PHKB, NT5DC3, CDAN1, S100B, KHDC1, MIX23, DDX56, ACSM2A, SLPI, NAP1L4, SLC22A12, IFNA13, SLC66A2, SYPL1, SLC38A5, PLK1, ALOXE3, HLA-DQA2, MAP2K2, ANKRD2, CYTIP, BORCS8-MEF2B, POLR3K,
ATG5, TBXAS1, TBX2, TRIM47, PDS5B, USF1, ANK1, ITGB7, FRMD8, CRHR2, DLK1, GYPE, PKLR, ERCC1, PHF1, MAP4K1, POLR2A, TCF7L2, CLCNKA, CEBPG, PLK3, SYK, SRGN, PSPN, SPI1,
KLF17, RTCB

Study: PMID:20616000
